Organism: Homo sapiens
Source: CM4AI KOLF21J CRISPRi Gene Perturbation Atlas, Harmonizome

Up-regulated genes (246):
ACOT1, ACVR2B, ADAM18, ADCY8, AIPL1, AKAIN1, AKR1C2, ALKBH1, AMDHD1, ANXA10, AP2B1, APOA2, ART1, B3GALNT1, BAG1, BCO1, BLVRB, C13orf46, C16orf82, C9orf57, CA5A, CALHM5, CARD18, CCDC86, CCDC92,
CCL25, CD209, CD40, CDCA8, CDIN1, CELA3A, CEP20, CFHR3, CHRD, CLDN22, CLEC7A, CLNK, CLYBL, CNFN, COL19A1, CORT, CROCC, CTNNBIP1, CXorf65, CYB5R2, DAGLB, DERPC, DHH, DLGAP2, DLX5,
DMRTC1, DNAAF8, DND1, DRC11L, ECM1, EDN1, ELK1, ENPP6, ERFE, ETV7, F12, F2RL2, FAM3D, FAM90A11, FCMR, FGF20, FIGLA, FKBP2, FNTA, FOXP3, FRK, FSHR, FXYD2, GABRB2, GCOM1,
GEN1, GFAP, GH2, GJD2, GNA15, GOLGA4, GOLGA8T, GP2, GPD2, GPRC5D, GPX5, GPX6, GREP1, GSC, HCST, HMGCL, HS3ST6, HTR3E, ICAM5, IGIP, IL12A, IL17B, IL21R, INF2, INSRR,
IQGAP2, KCNE2, KCNH3, KL, KLHL32, KLK6, KLK7, KNG1, LCN12, LGALS7B, LOC730098, LPA, LRIT3, LRRC61, LRRC71, LRRD1, LRRN4CL, LY6S, LY96, MAGEA12, MAGED4, MAMLD1, MAPKAPK3, MAS1, MCHR1,
MEIS1, MGAT4D, MMP20, MRAS, MRPL43, MS4A4A, MTFR1, MYLK2, NCAPD2, NIBAN3, NMBR, NOMO1, NPIPA7, NR5A1, NXPH4, OR2D3, OSR2, PABPC1L2B, PCDHA13, PCDHA8, PCDHGA7, PCNX1, PDILT, PDS5A, PGAM1,
PI16, PIH1D1, PLA1A, PLD6, PLPPR4, POLR2F, POPDC2, POPDC3, POSTN, PPM1A, PPM1B, PPM1H, PPY, PRG4, PRKACG, PRM1, PSMD9, PTCH2, PTK6, QRICH2, QSER1, R3HDML, RBM27, RD3, RGS8,
RIMBP2, RMND5A, RNASE9, RNF168, RPAP3, RPL37, RPL41, RPS29, RSBN1, RTN4RL1, S100B, S100G, SAA2, SAMD5, SAMD7, SCT, SDSL, SELP, SERPINA10, SERPINC1, SET, SIGLEC16, SIRPB1, SKOR1, SLC22A8,
SLC46A2, SLC5A7, SLC9A2, SP5, SPAAR, SPINK13, SRGAP1, STK26, STK38L, TAFA3, TBC1D24, TCAF2, TCAP, TENT5D, TEX12, TEX13A, TFB1M, TGM6, TK2, TLCD2, TMEM132D, TMEM31, TOMM5, TRADD, TRIM74,
TSSK6, TTC4, UBQLNL, UCN3, USP2, VMO1, VSTM2A, WFDC10A, WFDC13, WFDC6, ZC3H12D, ZC3H18, ZNF10, ZNF138, ZNF208, ZNF334, ZNF428, ZNF441, ZNF541, ZNF648, ZNF649

Silenced gene: GNRH1
